# Tetryzoline

Organism: Homo sapiens
Source: Enrichr library LINCS L1000 Chem Pert Consensus Sigs
Set type: genes differentially expressed after treatment with a drug or compound
Resource: https://maayanlab.cloud/sigcom-lincs/#/Download

Up-regulated or higher (246):
CCNB2, TM4SF1, GYG1, CRP, COL9A3, RASA1, CDKN2C, GIMAP6, CXCL14, SCRG1, CRK, TMEM47, ADAMTS1, BAIAP2, PRELP, LPL, MAB21L2, MCAM, CRYAB, SNX11, PIEZO2, CDO1, DIXDC1, STXBP1, PFKL,
NBL1, WNT11, TGFBR3, RDX, NFIB, DAB2, DUSP6, CTSS, ABL1, HACD2, SV2C, FRZB, ENG, CEACAM7, SLC5A6, RNASE1, PRR11, FKBP5, MLLT3, AGTR1, SPHK1, ATP8A1, CTBP2, YTHDF1, PRR5,
MATN2, VTCN1, PLIN1, FAR2, CLTB, MYH11, ALDH1A3, AKR7A2, MXRA7, HSPA8, EED, MGP, TGFB1, BICC1, TUBA1A, PTPRN2, DLC1, IFIT3, COCH, PCK1, DEPP1, CCNB1, CLEC3B, SDC2, GGH,
REG1B, MECOM, CTPS1, CETN3, CYTL1, DCLK1, ZNF611, SIRT3, STAB1, SESN1, RELN, CLCA1, FSTL1, KCTD12, ENO1, HOXB13, NPY, KCNJ2, MFNG, GPSM2, ZBTB20, SLC4A4, CCN2, MARCO, LAPTM4B,
IFITM2, CELF2, DIP2A, RBP4, EI24, TMPRSS2, DEFA6, NPR3, IL18, DCK, EPHB2, CDK2AP1, INSM1, TLR4, TAOK1, E2F2, ADIRF, DAPK1, OLFM4, SYNM, CEACAM5, DDX21, SST, PMP22, GREM1,
FERMT2, NAAA, CP, ACAT2, TMSB15A, GNB1, PAX6, TFAP2A, KHDRBS3, GUCY1A1, PROM1, ADAMTS5, DCUN1D4, CASP10, C1QA, FABP1, APIP, SLC12A2, GUCY1B1, RTN1, SRM, CCL2, OTULINL, TEX10, F2R,
SORBS1, XPO7, JRKL, KLF9, PMEPA1, COMP, ATP9A, CD320, CRIP1, TYMS, MT1E, CLDN3, PUF60, FAM107A, C1R, SOD3, HMGB1, FHL1, PTGER2, LCMT2, CIDEA, MT1M, BEX3, MUC16, PRSS3,
NCAPD3, ZNF160, TSPAN8, NNMT, TJP2, IL13RA2, REG3A, CD209, ELN, ZIC1, FXYD1, RRAS2, ACOX1, ZMIZ1, FBXW12, PHACTR4, TNFSF10, ATP8B1, FABP5, IFITM1, PLA2G2A, RPIA, CAVIN3, LGALS1, CRTC3,
PGGHG, F2RL1, CCL4, SERPINB6, TUBB4B, NRN1, HNRNPM, ERG, CRIP2, AGPAT2, CPE, COX7A1, APOLD1, RRS1, PTK2, EML1, CSGALNACT1, SOX9, CHODL, BHMT2, PDE2A, CD40, FAM171A1, RIOX2, MMP7,
GPR88, PTGER4, SPINK2, REG1A, CBR3, HAUS2, ZNF721, DNASE1L3, COL6A2, AP2A2, SORBS3, RCN1, DAAM2, ID1, NMU, C1QB, ERAP2, REXO2, CDC45, NTRK2, PSTPIP2

Down-regulated or lower (244):
ABCB6, ABCC3, ACOX2, ADAM9, AHSP, AKR1B10, ALDH1A2, AMDHD2, AMIGO2, ANO1, ANXA10, ANXA9, AQP3, ARHGEF3, ASNS, ATOX1, ATP6V1D, AZGP1, BACH2, BAG3, BCHE, BEX1, BLNK, BLVRB, BSCL2,
BTG2, CA12, CA2, CADPS2, CASK, CCDC88A, CCK, CCS, CD46, CD55, CDH2, CDK14, CDKN1A, CDS1, CHAC1, CKAP4, CLCA2, CLCN3, COL5A2, COPS7A, CPA3, CPD, CPVL, CRABP2, CSTA,
CTSA, CTSH, CTSZ, CX3CR1, CYB5R1, DCAF6, DCPH1, DDIT3, DDIT4, DHRS2, DIRAS3, DLK1, DNAJB9, DSC3, DUSP5, EDEM1, EFR3A, ENTPD1, EPB41L1, EPN2, ESR1, ETNK1, ETV5, F5, FBN2,
FBXL12, FDXR, FGFR3, FGG, FHOD3, FLRT3, FMO1, FTH1, FXYD3, FZD6, G6PD, GALNT10, GALNT11, GAS1, GBP2, GLRX, GM2A, GOLGA8A, GULP1, HERPUD1, HS3ST3A1, HSPA4, HSPA9, IARS2, IDH1,
IGF2BP3, IL1A, INSIG1, IRS1, ITFG1, KCNJ15, KDM6A, KRT13, KRT15, KRT81, KYNU, LAMA3, LAMB1, LBH, LEF1, LPXN, LRPPRC, LTBP1, MAGED2, MAPKAPK2, MBOAT7, ME1, MKNK2, MLLT11, MLPH,
MMP11, MOCOS, MPZL2, MREG, MS4A1, MSMO1, MTMR11, MUC5B, MYH10, MYO6, NAMPT, NELL2, NEU1, NHERF1, NQO1, NR0B1, NT5E, NUPR1, OLFML3, P4HA2, PAK1, PBX1, PDGFC, PDIA4, PEG3,
PFKM, PHKA1, PIK3CA, PLAUR, PLSCR3, PODXL, POU2AF1, POU4F1, PPFIA1, PPOX, PRAME, PRDX3, PRP4K, PSCA, PTGER3, PTPRG, QPCT, RAMP1, RASGRP1, RBM47, RGCC, RNF7, RNH1, RTCA, S100A12,
S100A7, S100A8, S100P, SCGB1D2, SCGB2A2, SCNN1A, SCPEP1, SDC1, SEC24D, SERP1, SERPINA5, SERPINE2, SEZ6L2, SHB, SHC1, SHTN1, SLC12A8, SLC19A2, SLC2A3, SLC30A1, SLC38A1, SLC38A2, SLC39A6, SLC7A11, SLC7A5,
SLC7A7, SLC7A8, SMARCA1, SMARCD3, SORD, SP140L, SPON2, SPRED2, SRC, SRPX, ST13, ST3GAL5, STAR, STEAP1, SUB1, SUCO, TAX1BP1, TBC1D9, TBL1X, TMEM132A, TMEM134, TNNT1, TP63, TPD52L1, TPM2,
TPP1, TRIB2, TSPAN13, TST, TTC3, UCP2, UQCR11, USO1, VAMP1, VDR, VEGFA, VSNL1, WASF1, WNT5A, YPEL5, ZDHHC11, ZFP36L1, ZFPM2, ZNF281
